valproic acid DB00313 mouse GSE9247 sample 2838
Mus musculus, Enrichr library Drug Perturbations from GEO

Study: GSE9247
Set type: genes differentially expressed after treatment with a drug or compound
Resource: http://www.ncbi.nlm.nih.gov/geo/

Up-regulated or higher (324):
1200015M12Rik, 2810025M15Rik, Acadm, Acot7, Adam9, Akap11, Akap12, Akirin1, Akr1b1, Akr1b8, Antkmt, Anxa3, Ap3s1, Apoo, Arhgap11a, Arl3, Arpc3, Asf1b, Asns, Atp5f1c, Atp5f1d, Atp5mc3, Atp5pd, Atp5pf, Atp5po,
Atp6ap2, Atp6v0c, Atp6v0e, Atp6v1f, Atp6v1g1, Atraid, B2m, Basp1, Bbln, BC094435, Bex3, Blvrb, Bpnt2, Bsg, C78339, Cavin2, Ccnb2, Ccnd2, Ccni, Cct2, Cd34, Cd81, Cfap36, Cfl1, Chchd2,
Chst1, Cited2, Cks2, Cnih1, Col8a2, Cops9, Cox4i1, Cox5a, Cox5b, Cox6a1, Cox6b1, Cox6c, Cox7a2, Cox7a2l, Coxfa4, Cpe, Crip1, Crip2, Crlf1, Cs, Csnk2b, Csrp2, Cst3, Ctsd, Ctsl,
Ctsz, Cuta, Cyc1, Dazap2, Dbi, Ddah2, Desi2, Dipk1a, Dnpep, Dynlt1a, Dynlt3, E430024C06RIK, Edf1, Egr1, Eif3f, Eif3h, Eif3k, Elob, Emb, Emc2, Enpep, F2r, Fau, Fh1, Ftl1,
Galk2, Gapdh, Gchfr, Ggh, Gm10221, Gm10268, Gm10269, Gm10335, Gm10709, Gm12508, Gm16374, Gm5805, Gm7334, Gna11, Gnb2, Gng10, Gng5, Gns, Gpi1, Gpx4, Grina, Grn, Gsn, Gsta4, Gstp1,
Gstt1, H1f0, H1f10, H2-D1, H2ac23, H2aj, H2ax, H2az1, H2az2, H3f3b, H3f5, Hacd4, Hadh, Haus1, Hcfc1r1, Hdac1, Higd2a, Hmgn1, Hmgn5, Hpcal1, Hsbp1, Hspb1, Htra1, Ifitm2, Igsf8,
Itm2b, Itm2c, Jpt1, Kifap3, Klf4, Klhl7, Lamp1, Laptm4b, Lgmn, LOC100044627, LOC100503055, LOC100504949, Lrp10, Lrp11, Ly6a, Ly6c1, Ly6e, Manf, Map1lc3b, MARC2, Mdh1, Mdh2, Med30, Mettl26, Mfge8,
Mgst3, Mindy2, Pfn2, Mpnd, Mrpl13, Mrpl24, Mrpl42, Mt1, Mt2, Mtch1, Myl12a, Myl12b, Naxe, Ndrg4, Ndufa1, Ndufa3, Ndufa6, Ndufa8, Ndufb4c, Ndufb9, Ndufs5, Ndufv2, Ndufv3, Nherf1, Nop10,
Npdc1, Nptn, Nqo1, Nrn1, Nt5dc2, Nudt4, Paics, Papss1, Pcyox1, Pdcd5, Pde6d, Pebp1, Pisd-ps1, Pla2g4a, Pla2g7, Plaat3, Plagl1, Pld3, Plpp2, Pmm1, Pnkd, Polr2b, Polr2l, Ppp1ca, Prdx5,
Prnp, Prr13, Psat1, Psma5, Psmb3, Psmb7, Ptgr1, Ptma, Pttg1, Pmp22, Reck, Rell1, Rgs10, Rhoq, Rnase4, Rnaseh2c, Rnaset2b, Rpl17-ps10, Rpl17-ps9, Rpl18, Rpl18a, Rpl23, Rpl23a, Rpl28, Rpl31-ps17,
Rpl34, Rpl35, Rpl37a, Rpl38, Rpl39, Rplp2, Rps10, Rps11, Rps14, Rps15, Rps16-ps2, Rps18-ps6, Rps24, Rps27rt, Rps28, Rps7, Rtraf, Rybp, S100a6, Sap30, Saraf, Sat1, Scpep1, Selenop, Selenow,
Septin5, Serpinb6a, Serpine2, Sh3bgrl3, Slc25a39, Snap47, Snrpd2, Snrpe, Snrpg, Sord, Srp14, Suclg1, Syngr2, Taldo1, Tbcb, Tcp1, Tinagl1, Tle5, Tma7, Tmbim6, Tmem160, Tmem176b, Tmem37, Tmem86a, Tmem88,
Tmem9b, Tmsb10, Tmsb4x, Tpd52l1, Tpi1, Tpp1, Trappc1, Tspan31, Tuba4a, Tubb2b, Txnip, Ubb-ps, Ube2c, Uba52, Uqcrfs1, Uqcrh, Urod, Usp22, Vdac2, Vps28, Vti1b, Wasf1, Wbp1, Xtbd1

Down-regulated or lower (276):
Acly, Acsl5, Acta2, Actb, Actg1, Actn4, Adamtsl3, Ahnak, Aimp2, Alyref2, Amotl2, Anapc5, Anp32b, Anxa1, Anxa2, Anxa5, Anxa8, Ap4s1, Arf1, Arf4, Atf1, Atp5f1b, Banf1, Birc5, C1qbp,
C1ra, Cald1, Calr, Canx, Capn2, Cav1, Cavin3, Cbfb, Cbr2, Ccn5, Ccnd1, Cct6a, Cd44, Cdc42, Cdh11, Cdk2ap1, Cetn3, Chd3, Ckap4, Clec11a, Clic1, Cnbp, Cnn3, Col12a1, Col1a1,
Col1a2, Col2a1, Col3a1, Col5a1, Col5a2, Col6a2, Col6a3, Cop1, Cope, Copg1, Csde1, Ctbp1, Cul7, Cyp51, Ddb1, Ddx3x, Dek, Dynlrb1, Ebp, Ech1, Eef1a1, Eef2, Efemp2, Eif4a1, Eif4a2,
Eif4g2, Emilin1, Emp1, Emp3, Eps8, Erg28, Fabp5, Fasn, Fdps, Fgf7, Fkbp10, Fkbp2, Flna, Fmod, Fth1, Fzd1, Gabarap, Gas1, Gja1, Glipr1, Gm11847, GM19420, GM19558, GM20253, Gm2710,
GM3601, Gm4076, Gm5643, Gm6788, Gm8225, Gpr176, Gpx1, Gpx7, Hacd1, Hdlbp, Hmgb1, Hmgb2, Hmgcs1, Hmgn2-ps1, Hnrnpa2b1, Hnrnpa3, Hnrnpf, Hnrnpm, Hnrnpu, Hsp90aa1, Hsp90b1, Hspa5, Hspd1, Idi1, Ifitm3,
Igfbp6, Il1rl1, Irs1, Itpripl2, Jpt2, Kpna2, Kpnb1, Lbr, Ldha, Lgals1, Lgals3, LHFP, Lmna, Lox, Lsm3, Lsm4, Ltbp2, Lxn, Maged1, Mgp, Mmp2, Morf4l1, Morf4l1-ps1, Morf4l2, Mrps28,
Mthfd1l, Mxra8, Myadm, Mybbp1a, Myl9, Nckap1, Ndufs8, Nedd4, Nenf, Nfix, Nhp2, Nme2, Nop56, Npm1, Nsfl1c, Nucleolin, Oat, Oaz1-ps, Ogn, Olfml3, Oxct1, P4ha3, P4hb, Pabpc1, Pabpn1,
Parva, Pcbp1, Pclaf, Pcna, Pcolce, Pdk4, Phpt1, Pimreg, Plec, Plp2, Polr2m, Postn, Ppa1, Ppia, Ppp4r1, Prmt1, Prpsap1, Prrx1, Prrx2, Psmb10, Psmb6, Psmc3, Psmc5, Psme2, Ptbp1,
Ran, Ranbp1, Rars1, Rbbp7, Rbm3, Rbms1, Rcn3, Rpl11, Rpl27a, Rpl35a, Rpl36a, Rpl41, Rplp0, Rplp1, Rps27a, Rps6-ps4, Rrbp1, Rrm1, Rrm2, S100a11, S100a16, S100a4, Sar1a, Scd2, Sec13,
Sec31a, Sec61b, Sec61g, Septin11, Serf2, Serpinf1, Serpinh1, Set, Shisa4, Shisa5, Slc25a4, Slc25a5, Slc39a7, Slc3a2, Snrpa1, Acat2, Socs3, Sparc, Sqle, Srm, Srp68, Srpx, Srsf1, Surf4, Tagln,
Tceal8, Tgfb1i1, Tgfb3, Thbs2, Timp1, Timp2, Tk1, Tmem263, Tnfrsf12a, Tomm6, Tpm1, Tpm4, Tspan4, Tuba1b, Txndc5, Ubl4a, Ufc1, Ugt1a10, Uhrf1, Vamp8, Vcam1, Vcp, Vim, Wdr1, Ywhah,
Zfp36l1
